Organism: Homo sapiens
Source: Harmonizome dataset Tahoe Therapeutics Tahoe 100M Perturbation Atlas
Set type: drug perturbation
Association: gene-drug perturbation associations by differential expression of gene following drug perturbation
Measurement: gene expression by RNA-seq

Increased expression (100):
COL6A3, MYH9, GLIS3, EXT1, TGFBI, PSD3, KYNU, PLOD2, COL1A1, MAP4K4, MACF1, TRIO, EGFR, GBE1, HYCC1, HIPK2, ASPH, HMGA2, ERBIN, VCL, ROBO1, ZC3HAV1, FNDC3B, SIPA1L1, VEGFC,
ZSWIM6, CSNK1A1, IMMP2L, HSP90AA1, HDAC9, RUNX1, NF1, TFPI, HNRNPA2B1, AHR, ARIH1, DCBLD2, SETBP1, CD44, EXOC4, CENPF, CDK6, INTS6, DPYD, LAMC1, NAV1, VMP1, SMAD3, LHFPL2, AGAP1,
NRXN3, FBXL7, AOPEP, PHLDA1, KTN1, EDIL3, NABP1, PTK2, TRIP12, DNAH11, ABL2, DIAPH3, NFAT5, RNF145, BASP1, FRMD4A, TBC1D8, PPFIBP1, YWHAQ, SERPINE1, PTPRK, LPP, FAT1, ARB2A, ZBTB38,
APLP2, FER, PTPRM, BICC1, ENO1, QKI, FTO, PUM2, PKM, STARD13, SMC4, WWTR1, MSN, NUFIP2, RAPGEF6, ZNF638, KDM4C, SLC7A11, ANKRD28, USP34, MBD5, TTC17, PACS1, CDH11, PGK1

Decreased expression (100):
- HLA-B (major histocompatibility complex, class I, B)
- MT2A (metallothionein 2A)
- CXCL8 (C-X-C motif chemokine ligand 8)
- HSPA5 (heat shock protein family A (Hsp70) member 5)
- TMSB10 (thymosin beta 10)
- TIMP3 (TIMP metallopeptidase inhibitor 3)
- NDRG1 (N-myc downstream regulated 1)
- TMEM158 (transmembrane protein 158)
- B2M (beta-2-microglobulin)
- IL6 (interleukin 6)
- P4HA2 (prolyl 4-hydroxylase subunit alpha 2)
- HLA-A (major histocompatibility complex, class I, A)
- MT1X (metallothionein 1X)
- SERPINE2 (serpin family E member 2)
- AKAP12 (A-kinase anchoring protein 12)
- VIM (vimentin)
- CALR (calreticulin)
- S100A6 (S100 calcium binding protein A6)
- TIMP1 (TIMP metallopeptidase inhibitor 1)
- LRRFIP1 (LRR binding FLII interacting protein 1)
- PDIA4 (protein disulfide isomerase family A member 4)
- GARS1 (glycyl-tRNA synthetase 1)
- HLA-C (major histocompatibility complex, class I, C)
- SLC25A37 (solute carrier family 25 member 37)
- GAPDH (glyceraldehyde-3-phosphate dehydrogenase)
- F3 (coagulation factor III, tissue factor)
- PRSS23 (serine protease 23)
- LOC112694756 (uncharaterized LOC112694756)
- PLOD1 (procollagen-lysine,2-oxoglutarate 5-dioxygenase 1)
- UBC (ubiquitin C)
- TPT1 (tumor protein, translationally-controlled 1)
- ZNF395 (zinc finger protein 395)
- EIF1 (eukaryotic translation initiation factor 1)
- FTL (ferritin light chain)
- CADM1 (cell adhesion molecule 1)
- ZMYND8 (zinc finger MYND-type containing 8)
- RPL26 (ribosomal protein L26)
- PI3 (peptidase inhibitor 3)
- STC1 (stanniocalcin 1)
- COL6A2 (collagen type VI alpha 2 chain)
- COL6A1 (collagen type VI alpha 1 chain)
- H3-3B (H3.3 histone B)
- ERRFI1 (ERBB receptor feedback inhibitor 1)
- RPL36 (ribosomal protein L36)
- RPL12 (ribosomal protein L12)
- TMSB4X (thymosin beta 4 X-linked)
- SYNJ2 (synaptojanin 2)
- SRSF11 (serine and arginine rich splicing factor 11)
- RPL11 (ribosomal protein L11)
- LOXL2 (lysyl oxidase like 2)
- FRMD6 (FERM domain containing 6)
- DUSP6 (dual specificity phosphatase 6)
- SFTPA2 (surfactant protein A2)
- RPS19 (ribosomal protein S19)
- IFI6 (interferon alpha inducible protein 6)
- GNAS (GNAS complex locus)
- IGFBP6 (insulin like growth factor binding protein 6)
- P4HB (prolyl 4-hydroxylase subunit beta)
- RACK1 (receptor for activated C kinase 1)
- RPS2 (ribosomal protein S2)
- PTPRF (protein tyrosine phosphatase receptor type F)
- PURA (purine rich element binding protein A)
- NSD3 (nuclear receptor binding SET domain protein 3)
- ADAMTS6 (ADAM metallopeptidase with thrombospondin type 1 motif 6)
- PDIA3 (protein disulfide isomerase family A member 3)
- NKD1 (NKD inhibitor of Wnt signaling pathway 1)
- BCAR1 (BCAR1 scaffold protein, Cas family member)
- NIBAN2 (niban apoptosis regulator 2)
- LGALS3 (galectin 3)
- INHBA (inhibin subunit beta A)
- RPL31 (ribosomal protein L31)
- NUCB2 (nucleobindin 2)
- ANKIB1 (ankyrin repeat and IBR domain containing 1)
- ARHGAP26 (Rho GTPase activating protein 26)
- CD59 (CD59 molecule (CD59 blood group))
- IARS1 (isoleucyl-tRNA synthetase 1)
- BTBD9 (BTB domain containing 9)
- ROBO2 (roundabout guidance receptor 2)
- BSG (basigin (Ok blood group))
- AFF4 (ALF transcription elongation factor 4)
- ITGA3 (integrin subunit alpha 3)
- ITM2C (integral membrane protein 2C)
- AFF3 (ALF transcription elongation factor 3)
- PFN1 (profilin 1)
- COG6 (component of oligomeric golgi complex 6)
- MAP3K5 (mitogen-activated protein kinase kinase kinase 5)
- CTSA (cathepsin A)
- RASSF8 (Ras association domain family member 8)
- LMNA (lamin A/C)
- PPP2R5E (protein phosphatase 2 regulatory subunit B'epsilon)
- RPL35A (ribosomal protein L35a)
- PTPN12 (protein tyrosine phosphatase non-receptor type 12)
- SEC31A (SEC31 homolog A, COPII component)
- RPS3 (ribosomal protein S3)
- GBP1 (guanylate binding protein 1)
- LAMB3 (laminin subunit beta 3)
- TNNT1 (troponin T1, slow skeletal type)
- PARP14 (poly(ADP-ribose) polymerase family member 14)
- RBM15 (RNA binding motif protein 15)
- RPS21 (ribosomal protein S21)

Gene list: Mitoxantrone (dihydrochloride)_SW 1088
Mitoxantrone (dihydrochloride) perturbation in SW 1088 cell line (Tahoe Therapeutics)
